Organism: Rattus norvegicus
Source: Enrichr library DrugMatrix
Set type: genes differentially expressed in rat or human cells and tissues after a compound
Resource: https://ntp.niehs.nih.gov/drugmatrix/

Up-regulated or higher (301):
Vdac3, Churc1, Magt1, Sars1, Sdcbp, Cisd1, G3bp2, Lman1, Serp1, Mrfap1, Jkamp, Tnfrsf9, Slc6a13, Lbp, Ephx2, Lrp11, C4bpa, Fam98a, Smim14, Ibsp, Atp6v1f, RGD1309362, Papss1, Vps51, Srm,
Trappc13, Nipsnap1, Trir, Vdac2, Jade1, Papola, Snx5, C5h1orf210, Gjb1, Asxl1, Pld2, Vps25, Serpina11, Serpina3c, Ghdc, Fcf1, Lamtor2, Scn4a, Cycs, Selenop, Pcmtd2, Mtarc1, Pon1, Ppp4r3a, Inhbe,
Cyp2c11, Ube2v2, Tfrc, Phb2, Cpt1a, Emc10, Bri3, Creld2, Dstn, Sod2, Capn15, Atp5mc2, Nherf1, Nptxr, Apoa1, Nipsnap3a, Akap4, Itih4, Gnpnat1, Gadd45a, Mmp2, Tat, Sdf4, Psma1, Rida,
SULT1C1, Hp, Ebpl, Col4a1, Cope, Gabarap, Gys2, Dnpep, Nr1i2, Cp, Ldha, Tmem176a, P4hb, Mrpl11, Hmox1, Vkorc1, Cideb, Slc38a3, Junb, Rheb, Spp2, Ppp2r1b, Plpp5, Hsd17b2, Sult2a1,
Tnf, Prdx2, Lypla2, Snrpel1, Cc2d1b, Rbp1, Calm2, Ube2b, Rack1, Ca3, Tmem14c, Serpind1, Cops9, Mpc1, Ivns1abp, Abhd2, Akr1c14, Mrps33, Hnrnpk, Hadhb, Ppp3r1, Tram1, Comt, Asgr1, Tarbp2,
Dio1, Cyp2c22, Smpd1, Rbis, Cyp1a1, Tm4sf4, Lcat, Cpb2, Ldhal1, Ufsp2, Cxcl1, C5l1, Banf1, Manf, Ccl6, Nme2, Serpina3n, Icam1, Hacd2, Lage3, Decr1, Pacc1, Dapk1, Cept1, Raly,
Tmed10, Ctss, C4bpb, Arf4, Arl8b, Serpina10, C9, Cyp7a1, Gsta2, Perp, Mtch2, Apcs, C1qc, Mgst1, Hacl1, Srd5a2, Kcna2, Selenof, B3gnt7, Proc, Plpbp, Sccpdh, Hadh, Gdf15, Tceal8,
C1qbp, Serpinb9, Atp5f1a, Pklr, Peli1, Sqor, Fh, Pck1, Eif4e2, Spon2, Herpud1, Bcas2, Hspa13, Sod1, Ccl22, Agt, Fkbp1a, Cdo1, Cyp1a2, Clu, Tagln2, Idi1, Katnbl1, Sec11a, Hnrnpf,
Ndufv2, A2m, Fmo5, Cyp51, Slc25a3, Kdelr2, Ugt2b15, Vmp1, Timm23, RGD1563521, Ube2g2, Fabp7, Prdx1, Stradb, Fmo3, Mtss1, Gamt, Actr10, Lcn2, Faap24, RGD1565157, Tmed2, Tceal9, Papolb, C1qb,
Tnfsf12, Cdc42, Glyatl2, Farsb, Rnf5, Jagn1, Atp5pb, Stard10, Slpi, Rab5if, Tars1, Cd63, Rmi1, Pdia4, Pemt, Itm2c, Fetub, Guk1, Pgam1, Dusp11, Sec11c, Jun, Hsd17b6, Cavin2, Apoa5,
Epcam, Klkb1, Retreg1, Glod5, Nlgn2, Rpl23, Hspa5, Ssr2, Suclg1, Pon2, Clec4f, Emc3, Esd, Apoa2, Copb2, Ces1c, C13h1orf115, Lias, Atp6v1a, Mrps5, Gchfr, Msmo1, Tspan12, Havcr1, Reep6,
Mbl1, Itih3, Stat3, Itpa, Rnf130, Stap2, Slc25a25, Cfi, Fgb, Plrg1, Fkbp11, Alpk3, Rps8, Pdia3, Zeb1, Copa, Sec22b, Orm1, Capn6, Dmgdh, Yipf5, Akr1a1, Pnrc2, Adora3, Mpst,
Pabir1

Down-regulated or lower (299):
Abcb11, Abcb6, Abcc6, Abhd14b, Acaa1b, Acaa2, Acadl, Acadm, Acads, Acadvl, Acat1, Acly, Acox1, Acox2, Acsl1, Acsl4, Acss2, Acyp1, Adh1c, Adh4, Adhfe1, Adi1, Ahcy, Akr7a3, Alad,
Aldh3a2, Aldh6a1, Amfr, Ammecr1l, Ang, Aox1, Apoc1, Apoe, Araf, Arhgef19, Atp1b1, Atp5f1c, Atp5mc1, Atp5mc3, Atp5po, Avpr1a, Azgp1, Baat, Bach1, Bckdhb, Bnip3l, Bola1, C17h6orf62-ps1, C18h18orf32, C2,
C3, Cavin3, Ccdc126, Cd14, Cd74, Cdc50a, Cdh1, Cdh17, Cebpa, Chka, Ciao2a, Clp1, Clpx, Cmbl, Cmtr1, Cox5a, Cox7b, Cpn1, Creg1, Ctdsp1, Ctsh, Cul3, Cxcl12, Cyb5a, Cyp2a2,
Cyp2c6, Cyp2e1, Cyp2j3, Cyp3a18, Cyp3a23-3a1, Cyp4f6, Dab2ip, Dcaf4, Dgat2, Diaph1, Dnase1l3, Dpp4, Dpyd, Dram2, Dus1l, Ebp, Ece1, Echdc2, Eef1b2, Eef2, Ehhadh, Eif2s1, Eif2s2, Eif5, Enpp3,
Ephx1, Erlin1, Etfb, Fads1, Fads2, Fam120a, Fasn, Fbxw5, Fcna, Ftcd, Fth1, Furin, G6pc1, Gbe1, Gc, Gclm, Gk, Glul, Gnmt, Grhpr, Gsta3, Gstt3, Haao, Hand1, Hao2,
Helz2, Hmga2, Hprt1, Hrg, Hrk, Hsd17b10, HSD3B, Hsd3b7, Hspe1, Htra1, Inmt, Insig2, Ivd, Kat2b, Khk, Kmo, Lamp1, Larp4b, LOC100125365, LOC120101643, LOC302085, Lrp1, Lrpap1, Lsm14a, Macrod1,
Map2k5, Marchf6, Mat1a, Mgat4b, Mgmt, Mif, Mpp1, Mrpl16, Mrpl9, Msrb1, Mst1, Mtarc2, Nap1l4, Napa, Naxd, Naxe, Ndufa3, Ndufa5, Ndufaf8, Ndufb8, Nfe2l2, Nit1, Nit2, Nr1h3, Nrep,
Nt5e, Oas1k, Osgin1, Pah, Papss2, Pbld1, Pccb, Pecr, Pgap6, Pgk1, Pgrmc1, Pitpnb, Plpp3, Pmpca, Pmvk, Pnrc1, Polr1h, Ppa1, Ppif, Ppp1r3c, Ppp2cb, Prkd3, Prodh1, Prodh2, Psma5,
Psmb3, Psmb4, Psmb7, Psmd2, Psme4, Pts, Pttg1ip, Puf60, Pxmp2, Rab11a, Rab17, Rarres2, Rbm8a, Rdh10, Retsat, RGD1565889, Rnase4, Rnf19a, Rnls, Rpl10a, Rpl32, Rpl39, Rpl6, Rps10, Rps11,
Rps15, Rps17, Rps19, Rps20, Rps3a, Rps6, Rpsa, S100b, Sar1b, Sc5d, Sdc2, Sdhb, Sds, Selenow, Sephs2, Serpina3m, Serping1, Sert1, Sf3b2, Shmt2, Slc19a2, Slc22a1, Slc22a18, Slc22a7, Slc27a2,
Slc7a9, Slco2b1, Smagp, Smpdl3a, Snw1, Sparc, Srsf5, St3gal6, Stac3, Stmp1, Sult1e1, Tacr1, Tbca, Tbce, Tcp1, Timm10, Tm9sf2, Tmed7, Tmed9, Tmem126a, Tmem150a, Tmem205, Tmem208, Tmem256, Tmpo,
Tmt1a, Tollip, Tpt1, Trap1, Tsc22d1, Tsku, Tst, Tubb4b, Txn1, Ube2l6, Ubl3, Ubqln1, Ugp2, UGT1A6, Upb1, Uqcc2, Urah, Usp3, Washc3, Wbp1l, Wdr11, Wfdc2, Zfp36l1, Zfp469

Gene list: Carboplatin-14 mg/kg in Saline-Rat-Liver-5d
